Organism: Homo sapiens
Source: Enrichr library LINCS L1000 Chem Pert
Set type: genes differentially expressed after treatment with a drug or compound
Resource: https://clue.io/

Up-regulated or higher (61):
GYG2, DCLK1, FGFR4, AHCYL2, EPHX2, CA14, APBB2, NOX1, RASA1, DSP, PPID, SEC63, CILP, GPRASP3, CCDC81, CD55, AKAP13, BABAM2, IDH3G, HLA-DRA, HHLA1, KCNK1, TEDAR, PATZ1, ZFAND5,
SNAP25, AMACR, TIAM1, APOBEC3A, H2BC5, PTPN13, HBS1L, COLGALT2, KIF22, HAVCR1, TMEM230, IER3, ANXA2P1, KAZALD1, MLF1, NPAS2, AVEN, CENPN, COCH, NFIB, NPHP4, CCND1, TNFSF13, APMAP, CEP290,
IDH2, PGM1, CAST, GNRHR, MAPKAPK5-AS1, DTNA, PLEKHH3, HTR5A, ANXA2P2, HEATR1, HIF3A

Down-regulated or lower (73):
ABCA5 ABCA6 ABCF2 ADM AGR2 AMDHD2 ANXA11 AP3S2 APOE ASGR1 AURKA BNIP3L BSPRY CA4 CACNA1I CARMIL1 CASKIN2 CENPC CEP57 CEP83 CIAPIN1 CMAS CNIH1 COL10A1 COL8A1
COQ8A CREBBP CSNK2A1 CTF1 CUL4B DCTN3 DDO DENND6B DHRS2 DMAC2L DNPH1 EML3 ENOPH1 FAM149B1 FAT1 FBXO11 FGFR2 FHL2 FRZB GBX2 GRB10 GYPA HAND2 HDAC6 HEMK1
HFE HROB ICAM1 IGFBP1 KNG1 LINC00652 LIPA MMP1 NR3C1 NREP PAX8 PSMC6 REEP5 SFN SH3BP5 SLC25A13 SLC30A3 SMNDC1 TUBB6 UBE2L6 UFM1 WNT6 ZNF586

Gene list: CPC005 HT29 6H-mitoxantrone dihydrochloride-10.0
